Organism: Homo sapiens
Source: Harmonizome dataset Tahoe Therapeutics Tahoe 100M Perturbation Atlas
Set type: drug perturbation
Association: gene-drug perturbation associations by differential expression of gene following drug perturbation
Measurement: gene expression by RNA-seq

Increased expression (100):
- SERPINE1 (serpin family E member 1)
- TRIO (trio Rho guanine nucleotide exchange factor)
- HSPA5 (heat shock protein family A (Hsp70) member 5)
- PLOD2 (procollagen-lysine,2-oxoglutarate 5-dioxygenase 2)
- CALR (calreticulin)
- FLNB (filamin B)
- MT1X (metallothionein 1X)
- CD44 (CD44 molecule (IN blood group))
- PALM2AKAP2 (PALM2 and AKAP2 fusion)
- HSP90B1 (heat shock protein 90 beta family member 1)
- AKAP12 (A-kinase anchoring protein 12)
- ETS1 (ETS proto-oncogene 1, transcription factor)
- ATP13A3 (ATPase 13A3)
- UBC (ubiquitin C)
- ABCA1 (ATP binding cassette subfamily A member 1)
- GBE1 (1,4-alpha-glucan branching enzyme 1)
- CXCL8 (C-X-C motif chemokine ligand 8)
- FTH1 (ferritin heavy chain 1)
- PHLDB2 (pleckstrin homology like domain family B member 2)
- HSP90AB1 (heat shock protein 90 alpha family class B member 1)
- CANX (calnexin)
- PICALM (phosphatidylinositol binding clathrin assembly protein)
- ENO1 (enolase 1)
- SOD2 (superoxide dismutase 2)
- VEGFA (vascular endothelial growth factor A)
- ERBIN (erbb2 interacting protein)
- ELL2 (elongation factor for RNA polymerase II 2)
- SMURF2 (SMAD specific E3 ubiquitin protein ligase 2)
- HLA-A (major histocompatibility complex, class I, A)
- PGK1 (phosphoglycerate kinase 1)
- PPP1R15A (protein phosphatase 1 regulatory subunit 15A)
- HUWE1 (HECT, UBA and WWE domain containing E3 ubiquitin protein ligase 1)
- MYH9 (myosin heavy chain 9)
- UBA6 (ubiquitin like modifier activating enzyme 6)
- LDHA (lactate dehydrogenase A)
- ARF4 (ARF GTPase 4)
- ZEB2 (zinc finger E-box binding homeobox 2)
- KLF7 (KLF transcription factor 7)
- SLC2A3 (solute carrier family 2 member 3)
- SEC61A1 (SEC61 translocon subunit alpha 1)
- OGA (O-GlcNAcase)
- NAMPT (nicotinamide phosphoribosyltransferase)
- SLC12A8 (solute carrier family 12 member 8)
- TMEM41B (transmembrane protein 41B)
- DENND5A (DENN domain containing 5A)
- CALU (calumenin)
- MMP12 (matrix metallopeptidase 12)
- SDC4 (syndecan 4)
- NUP98 (nucleoporin 98 and 96 precursor)
- STK4 (serine/threonine kinase 4)
- LAMC1 (laminin subunit gamma 1)
- COL5A1 (collagen type V alpha 1 chain)
- PDIA3 (protein disulfide isomerase family A member 3)
- GOLGA4 (golgin A4)
- GSK3B (glycogen synthase kinase 3 beta)
- CSDE1 (cold shock domain containing E1)
- AHNAK (AHNAK nucleoprotein)
- RASA2 (RAS p21 protein activator 2)
- PLK2 (polo like kinase 2)
- TMEM165 (transmembrane protein 165)
- P4HB (prolyl 4-hydroxylase subunit beta)
- AKT3 (AKT serine/threonine kinase 3)
- COL7A1 (collagen type VII alpha 1 chain)
- PTPN1 (protein tyrosine phosphatase non-receptor type 1)
- EGFR (epidermal growth factor receptor)
- DSCAM (DS cell adhesion molecule)
- FNDC3B (fibronectin type III domain containing 3B)
- UBR4 (ubiquitin protein ligase E3 component n-recognin 4)
- ANKRD36 (ankyrin repeat domain 36)
- RABGEF1 (RAB guanine nucleotide exchange factor 1)
- STARD13 (StAR related lipid transfer domain containing 13)
- CTNNA1 (catenin alpha 1)
- TGFB2 (transforming growth factor beta 2)
- FNIP1 (folliculin interacting protein 1)
- SETX (senataxin)
- IGFBP3 (insulin like growth factor binding protein 3)
- IL1RAP (interleukin 1 receptor accessory protein)
- NCOR2 (nuclear receptor corepressor 2)
- VMP1 (vacuole membrane protein 1)
- TUBB (tubulin beta class I)
- ADAM17 (ADAM metallopeptidase domain 17)
- UACA (uveal autoantigen with coiled-coil domains and ankyrin repeats)
- COPA (coat protein complex I subunit alpha)
- IQGAP1 (IQ motif containing GTPase activating protein 1)
- NGLY1 (N-glycanase 1)
- UAP1 (UDP-N-acetylglucosamine pyrophosphorylase 1)
- CUL4B (cullin 4B)
- CTTN (cortactin)
- SLC4A7 (solute carrier family 4 member 7)
- CD46 (CD46 molecule)
- COG5 (component of oligomeric golgi complex 5)
- ARFGEF2 (ARF guanine nucleotide exchange factor 2)
- KDM6A (lysine demethylase 6A)
- GNAI3 (G protein subunit alpha i3)
- ARID5B (AT-rich interaction domain 5B)
- YWHAE (tyrosine 3-monooxygenase/tryptophan 5-monooxygenase activation protein epsilon)
- CORO1C (coronin 1C)
- XPO6 (exportin 6)
- SFTPA2 (surfactant protein A2)
- ACTN4 (actinin alpha 4)

Decreased expression (100):
FTL GAPDH HSP90AA1 TXNRD1 NALF1 RPS6 ABI3BP HLA-B RPL35A CAVIN1 DEK CCND1 DNAJA1 MARCKS KPNB1 HSPH1 RPS8 MAP1B DPYD NIPBL YWHAB RPL30 ZBTB20 IFITM3 SQSTM1
RPS2 ASPH RPS21 RPL11 RPL37A UBQLN1 RPLP1 DLG1 NUCKS1 NPM1 STAT1 GNAS LMNA PARD3B HMGB1 TUBB4B SPIDR HSPD1 TEAD1 SMYD3 VDAC1 RPL19 NDRG1 RPL38 ZFR
EIF5B PRPF40A ZNF804A RPL9 CDK6 PTMA MKI67 UBB KRT7 LDHB HMGA1 IFI27 YWHAZ RHOBTB3 BMPR2 PACS1 IFITM1 GNAI2 SEMA5A TMEM178B EIF4G2 PLSCR1 RPL32 FLNA PARP14
TPT1 SERBP1 CDC42BPA PTPRG RPS20 GNAQ RPL35 SLC25A5 PLCB4 ZNFX1 SMC4 FOXP1 SCLT1 TMSB10 CTR9 RPS29 NRXN3 CEP128 HNRNPH1 YBX3 RPLP2 CCDC80 VIM HSPE1 TCEAL4

Gene list: L-Eflornithine (monohydrochloride)_J82
L-Eflornithine (monohydrochloride) perturbation in J82 cell line (Tahoe Therapeutics)
